Gene list: procarbazine-3533
Species: Homo sapiens
Database: Harmonizome dataset CMAP Signatures of Differentially Expressed Genes for Small Molecules
Set type: small molecule perturbation
Association: gene-small molecule associations by differential expression of gene following small molecule perturbation
Measurement: gene expression by microarray

Increased expression (100):
- ACVR1B (activin A receptor type 1B)
- ADAM22 (ADAM metallopeptidase domain 22)
- ARHGEF2 (Rho/Rac guanine nucleotide exchange factor 2)
- ATF6B (activating transcription factor 6 beta)
- BMP6 (bone morphogenetic protein 6)
- BUB1 (BUB1 mitotic checkpoint serine/threonine kinase)
- C1orf54 (chromosome 1 open reading frame 54)
- C3 (complement C3)
- CADM3 (cell adhesion molecule 3)
- CCDC28B (coiled-coil domain containing 28B)
- CDKN1C (cyclin dependent kinase inhibitor 1C)
- CELF3 (CUGBP Elav-like family member 3)
- COLEC12 (collectin subfamily member 12)
- CYP3A4 (cytochrome P450 family 3 subfamily A member 4)
- CYP4A22 (cytochrome P450 family 4 subfamily A member 22)
- DCN (decorin)
- DDR1-DT (DDR1 divergent transcript)
- DIAPH2-AS1 (DIAPH2 antisense RNA 1)
- DICER1 (dicer 1, ribonuclease III)
- DYSF (dysferlin)
- ECE1 (endothelin converting enzyme 1)
- ELOA2 (elongin A2)
- ENO3 (enolase 3)
- ENPP2 (ectonucleotide pyrophosphatase/phosphodiesterase 2)
- EPS8L1 (EPS8 signaling adaptor L1)
- ESR1 (estrogen receptor 1)
- FABP7 (fatty acid binding protein 7)
- FBXW10B (F-box and WD repeat domain containing 10B)
- FGF18 (fibroblast growth factor 18)
- FN1 (fibronectin 1)
- FOXN3 (forkhead box N3)
- GJA9 (gap junction protein alpha 9)
- GLB1L (galactosidase beta 1 like)
- GPR176 (G protein-coupled receptor 176)
- GRM1 (glutamate metabotropic receptor 1)
- GSK3A (glycogen synthase kinase 3 alpha)
- GZMM (granzyme M)
- HEY2 (hes related family bHLH transcription factor with YRPW motif 2)
- HGF (hepatocyte growth factor)
- HLA-DPA1 (major histocompatibility complex, class II, DP alpha 1)
- HLCS (holocarboxylase synthetase)
- HTR4 (5-hydroxytryptamine receptor 4)
- IFI27 (interferon alpha inducible protein 27)
- IFIT1 (interferon induced protein with tetratricopeptide repeats 1)
- IGFBP7 (insulin like growth factor binding protein 7)
- IGHG1 (immunoglobulin heavy constant gamma 1 (G1m marker))
- IL24 (interleukin 24)
- INVS (inversin)
- IPCEF1 (interaction protein for cytohesin exchange factors 1)
- JAM3 (junctional adhesion molecule 3)
- KLK7 (kallikrein related peptidase 7)
- KRT12 (keratin 12)
- KRT17 (keratin 17)
- LAT2 (linker for activation of T cells family member 2)
- LILRB3 (leukocyte immunoglobulin like receptor B3)
- LUZP4 (leucine zipper protein 4)
- MAPRE3 (microtubule associated protein RP/EB family member 3)
- MLLT10 (MLLT10 histone lysine methyltransferase DOT1L cofactor)
- MTMR8 (myotubularin related protein 8)
- NABP1 (nucleic acid binding protein 1)
- NKX2-2 (NK2 homeobox 2)
- NMT2 (N-myristoyltransferase 2)
- ONECUT1 (one cut homeobox 1)
- OR12D2 (olfactory receptor family 12 subfamily D member 2)
- OSBPL10 (oxysterol binding protein like 10)
- PAPPA (pappalysin 1)
- PKD2L2 (polycystin 2 like 2, transient receptor potential cation channel)
- PRKAA2 (protein kinase AMP-activated catalytic subunit alpha 2)
- PRKAG2 (protein kinase AMP-activated non-catalytic subunit gamma 2)
- PSG3 (pregnancy specific beta-1-glycoprotein 3)
- PTCRA (pre T cell antigen receptor alpha)
- PWAR5 (Prader Willi/Angelman region RNA 5)
- PXDC1 (PX domain containing 1)
- RAB35 (RAB35, member RAS oncogene family)
- RGS4 (regulator of G protein signaling 4)
- RPH3A (rabphilin 3A)
- SAMSN1 (SAM domain, SH3 domain and nuclear localization signals 1)
- SARM1 (sterile alpha and TIR motif containing 1)
- SCN1B (sodium voltage-gated channel beta subunit 1)
- SCNN1G (sodium channel epithelial 1 subunit gamma)
- SDC2 (syndecan 2)
- SLCO1C1 (solute carrier organic anion transporter family member 1C1)
- SLIT2 (slit guidance ligand 2)
- SMARCD3 (SWI/SNF related BAF chromatin remodeling complex subunit D3)
- SNX13 (sorting nexin 13)
- SULT1E1 (sulfotransferase family 1E member 1)
- SVEP1 (sushi, von Willebrand factor type A, EGF and pentraxin domain containing 1)
- TAF4B (TATA-box binding protein associated factor 4b)
- TAOK2 (TAO kinase 2)
- TCF20 (transcription factor 20)
- THBS3 (thrombospondin 3)
- TNC (tenascin C)
- TRIM14 (tripartite motif containing 14)
- TSPAN2 (tetraspanin 2)
- TUBA4B (tubulin alpha 4b)
- TYRP1 (tyrosinase related protein 1)
- UPK1B (uroplakin 1B)
- VPS50 (VPS50 subunit of EARP/GARPII complex)
- WDR55 (WD repeat domain 55)
- ZNF44 (zinc finger protein 44)

Decreased expression (99):
- MATK (megakaryocyte-associated tyrosine kinase)
- DDX6 (DEAD-box helicase 6)
- ARRB1 (arrestin beta 1)
- GPATCH3 (G-patch domain containing 3)
- CCDC25 (coiled-coil domain containing 25)
- BAK1 (BCL2 antagonist/killer 1)
- TOP6BL (TOP6B like initiator of meiotic double strand breaks)
- CORT (cortistatin)
- ASH1L (ASH1 like histone lysine methyltransferase)
- TUBA3C (tubulin alpha 3c)
- GCNT1 (glucosaminyl (N-acetyl) transferase 1)
- SPIDR (scaffold protein involved in DNA repair)
- HSD17B1 (hydroxysteroid 17-beta dehydrogenase 1)
- IRF1 (interferon regulatory factor 1)
- ACYP2 (acylphosphatase 2)
- SH2D4A (SH2 domain containing 4A)
- MBTPS2 (membrane bound transcription factor peptidase, site 2)
- TMPRSS2 (transmembrane serine protease 2)
- ELMO3 (engulfment and cell motility 3)
- SKA1 (spindle and kinetochore associated complex subunit 1)
- NMRK1 (nicotinamide riboside kinase 1)
- MFAP2 (microfibril associated protein 2)
- SOWAHC (sosondowah ankyrin repeat domain family member C)
- KLHL25 (kelch like family member 25)
- LIN7B (lin-7 cell polarity scaffold B)
- RPAP1 (RNA polymerase II associated protein 1)
- SLC39A1 (solute carrier family 39 member 1)
- VPS33A (VPS33A core subunit of CORVET and HOPS complexes)
- PIGZ (phosphatidylinositol glycan anchor biosynthesis class Z (Gwada blood group))
- HLA-DRB1 (major histocompatibility complex, class II, DR beta 1)
- WLS (Wnt ligand secretion mediator)
- ARHGDIB (Rho GDP dissociation inhibitor beta)
- ZNF250 (zinc finger protein 250)
- RECQL4 (RecQ like helicase 4)
- TMEM115 (transmembrane protein 115)
- C19orf73 (chromosome 19 open reading frame 73)
- CCNO (cyclin O)
- RAB33B (RAB33B, member RAS oncogene family)
- FAM30A (family with sequence similarity 30 member A)
- INPP5J (inositol polyphosphate-5-phosphatase J)
- PYCR3 (pyrroline-5-carboxylate reductase 3)
- LGALS3BP (galectin 3 binding protein)
- NPFFR1 (neuropeptide FF receptor 1)
- REM1 (RRAD and GEM like GTPase 1)
- CXCR2 (C-X-C motif chemokine receptor 2)
- SH2B3 (SH2B adaptor protein 3)
- TRMT2A (tRNA methyltransferase 2A)
- MAN2C1 (mannosidase alpha class 2C member 1)
- H2BC17 (H2B clustered histone 17)
- PRRG4 (proline rich and Gla domain 4)
- CTC1 (CST telomere replication complex component 1)
- ERCC5 (ERCC excision repair 5, endonuclease)
- TUT1 (terminal uridylyl transferase 1, U6 snRNA-specific)
- KLF3 (KLF transcription factor 3)
- TNFSF9 (TNF superfamily member 9)
- FBXL15 (F-box and leucine rich repeat protein 15)
- STX1A (syntaxin 1A)
- CEBPA (CCAAT enhancer binding protein alpha)
- KCNN4 (potassium calcium-activated channel subfamily N member 4)
- LRP3 (LDL receptor related protein 3)
- TRAPPC14 (trafficking protein particle complex subunit 14)
- UBQLN4 (ubiquilin 4)
- LOC730101 (uncharacterized LOC730101)
- LMCD1 (LIM and cysteine rich domains 1)
- CGA (glycoprotein hormones, alpha polypeptide)
- ZNF652 (zinc finger protein 652)
- NDST2 (N-deacetylase and N-sulfotransferase 2)
- LIN7A (lin-7 cell polarity scaffold A)
- LAMB2 (laminin subunit beta 2)
- TSPAN5 (tetraspanin 5)
- BAG4 (BAG cochaperone 4)
- NT5DC3 (5'-nucleotidase domain containing 3)
- RAD54L2 (RAD54 like 2)
- H2AC18 (H2A clustered histone 18)
- RUSC2 (RUN and SH3 domain containing 2)
- ZNF324 (zinc finger protein 324)
- VWA1 (von Willebrand factor A domain containing 1)
- THOP1 (thimet oligopeptidase 1)
- MRM1 (mitochondrial rRNA methyltransferase 1)
- SSPN (sarcospan)
- RNF170 (ring finger protein 170)
- CHRM3 (cholinergic receptor muscarinic 3)
- PIM2 (Pim-2 proto-oncogene, serine/threonine kinase)
- MATCAP2 (microtubule associated tyrosine carboxypeptidase 2)
- GIT1 (GIT ArfGAP 1)
- ECSIT (ECSIT signaling integrator)
- UBE2NL (ubiquitin conjugating enzyme E2 N like (gene/pseudogene))
- PLD3 (phospholipase D family member 3)
- SAYSD1 (SAYSVFN motif domain containing 1)
- ZNF675 (zinc finger protein 675)
- TENT5C (terminal nucleotidyltransferase 5C)
- PROS1 (protein S)
- PMVK (phosphomevalonate kinase)
- ANKRD36 (ankyrin repeat domain 36)
- DIP2A (DIP2 acetate--CoA ligase A)
- RNF126P1 (ring finger protein 126 pseudogene 1)
- MMP15 (matrix metallopeptidase 15)
- ABCC4 (ATP binding cassette subfamily C member 4 (PEL blood group))
- UROS (uroporphyrinogen III synthase)
